Organism: Homo sapiens
Source: Harmonizome dataset LINCS L1000 CMAP Chemical Perturbation Consensus Signatures
Set type: small molecule perturbation
Association: gene-small molecule associations by differential expression of gene following small molecule perturbation
Measurement: gene expression by L1000 assay

Increased expression (1):
HMOX1

Gene set: BCI-hydrochloride
